# azathioprine

Organism: Homo sapiens
Source: DSigDB
Evidence: expression signature from Connectivity Map microarrays

Down in HL60 cells (2):
- TRMT61B (tRNA methyltransferase 61B)
- AGL (amylo-alpha-1,6-glucosidase and 4-alpha-glucanotransferase)

Down in MCF7 cells (14):
CENPI, CFDP1, GNL3L, LOC613037, NPIPB11, NPIPB3, NPIPB4, NPIPB5, SRSF6, TSR1, ZC3H7B, ZMYND8, ZNF652, ZNF721

Up in MCF7 cells (10):
CCNG2, SLC7A11, HERPUD1, ANP32A, AKR1C2, AKR1C3, ZNF165, DNAJB9, ARHGDIA, GDF15
